Rtn4 KO mouse GSE11276 sample 3007
Mus musculus, Enrichr library Gene Perturbations from GEO

Study: GSE11276
Set type: genes differentially expressed after knockdown, knockout, mutation or overexpression of the named gene
Resource: http://www.ncbi.nlm.nih.gov/geo/

Up-regulated or higher (218):
Atp6v0d1 S100a6 Gpr37 Rph3a Sptan1 Mid1ip1 Eml2 Acta1 Atp2a1 Lgals1 Rhob Fxyd7 Prnp Nsf Actb Ndufb11 Sparcl1 Gltp Akr1a1 Cnp Rps3a1 Eif4a2 Pnkd GM3601 2900097C17RIK
Srp54a Rps17 Slc25a3 Dcn Capns1 Rnd2 Pygb Rps10 Fabp7 Pkm Rpl8 Scd2 Cryab Eef1a2 Dctn2 Tmsb10 Actg1 Abhd4 Cyb5a Penk Pltp Ap2s1 Polr2k Eno1b Tuba1b
Eid1 Rtca Rps12 Fxyd1 Snap47 Rps16-ps2 Eef2 Snca Kcnk9 Rps23 Abca8a Stxbp1 Fam177a Cfl1 Fth1 Cox4i1 Psap Mtch1 Dynll1 Rps18-ps6 Rps21 Scn1b Gapdh Rpl17 Cd9 Ahnak2
Plekhb1 Pebp1 Gnb2 Oaz1 Septin4 Map1lc3a Mt3 Ppp2r1a Tomm6 S100a8 Nefl Rpl31-ps12 Fkbp8 Vsnl1 Cplx1 Sst Acot7 Morf4l1 Bcas1 Tecr S100a9 Gdi1 App Ndrg4 Tcl1b3
Olig1 Maged1 Aldoc Rbm3 Gfap Rpl31-ps17 Pcp4 Rpl17-ps10 Apoe Dap3 Cox5b Tle5 Camk2n2 Sulf2 S100a16 Tnnc2 Vdac2 Tubb4a Gpi1 Ube2v1 Nrbp2 Pnma8b Gpx4 Psmb7 Pmp22
Tmem160 Stmn3 Rpl28 Timm8b Fabp5 Ckb Pcsk1n Slc12a5 Rpl22l1 Gm16374 Col1a2 Gm10335 Srebf1 Trim28 Igkv6-23 Ngp Mdh2 Iscu Tmem147 Uchl1 Cox6a1 Dynll2 Atp5f1b Cst3 Mgp
Tnnt3 Ndrg1 Fasn Rps13 Dennd5a Ca2 Dbi S100b Thy1 Myrf Atp6v0b Rtn4 Mbp Rpl39 Myh4 Ndufa13 Kxd1 Tpt1 Aplp1 Snx17 Tmbim6 BC094435 Rpl3 Stmn1 Reep5
Atp5mc3 Myl1 Klc1 Ap2a1 Myh1 Atp1a3 Rnf167 Unc50 Ncdn Tkt Ubb-ps Ero1a Sncg Vamp1 Gm5526 Cox8a Dnm1 Csrp1 Mobp Nefh Sirt2 Tubb5 Timp2 Rpl23a Gsn
Eno2 Gm5805 Tprg1l Mpz Selenow Prx Dynlrb1 Rps29 Mrfap1 Tuba4a Atp5pf Ndufb9 Rplp1 Magee1 H2ac23 Hba-a2 Basp1

Down-regulated or lower (382):
2610002J23Rik, 2700079J08Rik, 2810037O22Rik, 4921509J17Rik, 9630010G10Rik, 9630041G16Rik, Abhd3, Acbd5, Ackr1, AI837181, AK010878, Aldh1a1, Aldh6a1, Ankrd50, Ap4s1, Apln, Apod, Apoo, Aqp4, Arhgap44, Arl3, Arpc1a, Atp5mj, Atp5mk, Atp5pd,
Atp5po, Atp6v0c, Atp6v1d, Atraid, AW046287, B230214O09Rik, BC052688, Bcan, Bcap31, Bex1, Bhlhb9, Bnip3, Bpnt2, Brsk1, C1qa, C1qb, C1qc, Cab39, Cadps, Calm1, Canx, Ccdc3, Cct5, Cct6a, Cdc123,
Cep20, Chchd2, Chmp4b, Chmp5, Chordc1, Clasrp, Cldn11, Cldn5, Clu, Cnbp, Cntn1, Commd5, Copg2os2, Cox14, Cox5a, Cox7a2, Cpe, Cpeb4, Csf1r, Cstf2t, Scp2, Ctla2a, Ctps1, Ctsd, Ctsl,
Ctss, Cyc1, Dctn3, Dctn6, Ddx17, Ddx3x, Ddx5, Dhx15, Dmxl2, Dnaja1, Dnajb9, Dpysl2, Dynlt3, Dzank1, Eef1a1, Egr1, Eif2s3x, Eif3k, Eif4a1, Eif5a, Elovl5, Enpp5, Epas1, Epdr1, Erh,
Erp29, Fah, Fam107a, Fcf1, Fen1, Fh1, Fkbp3, Rufy3, G3bp2, Galt, Ghitm, Gja1, Gjb6, Glrb, Glul, Cycs, Gm10268, Gm11847, Gm13363, Gm13430, Gm14419, Gm16409, GM19420, Gm19439, Gm2897,
Gm3150, Gm3893, Gm4076, Gm4354, Gm9790, Golga7, Gpr162, Gpr37l1, Gprasp1, Gps1, Gria2, Gsk3a, Gstm1, H2bc13, H2bc4, Hacd2, Hadhb, Hint1, Hmgn2-ps1, Hnrnpa2b1, Hnrnph2, Hnrnpk, Hnrnpul2, Hopx, Hoxb5os,
Hsd17b12, Hsp90aa1, Hsp90b1, Hspa4l, Hspa5, Hspa8, Hspd1, Hspe1, Hsph1, Htra1, Id1, Id4, Idh3a, Ifitm3, Igip, Il33, Impdh2, Ints6, Itgb8, Itih3, Itm2b, Itprid2, Ivns1abp, Jagn1, Kcna1,
Kctd3, Kdg4, Kif5b, Lamp1, Lamp5, Laptm4b, Lcn2, Ldha, LOC100503721, LOC100504952, LOC630855, Lrrc58, Lsm3, Ly6a, Ly6c1, Malat1, Map1lc3b, Map7d1, Map7d2, Mapk9, Mat2a, Matr3, Mbnl2, Mboat2, Mcf2l,
Mdh1, Morf4l1-ps1, Morf4l2, Mpc1, Pfn2, Mphosph8, Mrpl20, Mrpl24, Mrpl32, Mrpl39, Mrps12, Mrps17, Mt1, Mt2, Mup2, Myh10, Myl6, Myl9, Naca, Nap1l5, Napb, Nckap1, Ndrg2, Ndufa12, Ndufa2,
Ndufa8, Ndufa9, Ndufb6, Ndufc2, Ndufs5, Nefm, Negr1, Nme1, Nptn, Nrsn1, Nsfl1c, Nudc, Nudt19, Oaz1-ps, Ociad1, Otud6b, Paics, Paqr8, Pdhb, Pdpk1, Pfkm, Pgk1, Phyh, Phyhipl, Pip4k2a,
Pja2, Pkp4, Pls3, Polr2m, Ppid, Ppp1cb, Ppp1cc, Ppp1r14a, Ppp1r3c, Ppp3ca, Prdx6, Prkacb, Psma3, Psma7, Psmb4, Psmc5, Ptgds, Ptges3, RAB1, Rab18, Rab3a, Rabac1, Rack1, Rad21, Ramac,
Ran, Ranbp1, Rcan2, Rdx, Resp18, Rgs5, Rheb, Rhoa, Rida, Rimkla, Rnf34, Rpl10, Rpl10a, Rpl11, Rpl12, Rpl13, Rpl13a, Rpl14-ps1, Rpl21, Rpl26, Rpl35, Rpl36al, Rpl36a, Rpl37rt, Rpl38, Rpl4,
Rpl6, Rplp0, Rps14, Rps20, Rps24, Rps5, Rps6-ps2, Rps7, Rps8, Rps9, Rsrp1, Saraf, Sars1, Scg2, Scoc, Scrg1, Sec23b, Selenop, Senp3, Septin7, Serinc1, Sgk1, Sh3bgrl, Skp1, Slc17a6,
Slc25a33, Slc25a46, Slc25a5, Slc2a1, Slc38a1, Smim13, Snap25, Snf8, Snhg11, Snx2, Snx25, Sparc, Sptbn4, Sqstm1, Suclg1, Sumo1, Swi5, Syt4, Taf13, Tagln3, Tcp1, Tff1, Tjp1, Tma7, Tmem130,
Tmem176b, Tmem178b, Tmem47, Tmt1a, Tmt1a2, Trappc2, Trappc3, Trappc6b, Tsen34, Tspan7, Tspyl1, U2af1, Ubc, Ube2e1, Ubl3, Ugt8a, Unc80, Uqcr10, Uqcrh, Usp54, Vbp1, Vmp1, Vstm2a, Vti1b, Vwf,
Wdr7, Xbp1, Ywhaq, Zbtb11, Zfas1, Zrsr2-ps1
